Organism: Homo sapiens
Source: Enrichr library HDSigDB Human 2021
Set type: gene signatures collected for Huntington's disease research
Resource: https://www.hdinhd.org/

Genes (386):
AP2B1 BCR NTNG1 RAPGEFL1 TUB TMEM150C GPR45 C2CD4A PLCZ1 TAMALIN ASPHD2 SHANK2 RSPO2 MAGEE2 ADGRL3 CHST15 KIAA1549 CASD1 SLC16A14 MRTFA NR4A2 ZC3H12B DCAKD MEG3 RETN
CCDC85B BHLHE22 PLA2G4B PLCH2 FBN2 GAREM1 PLXNC1 PSD3 DCLK2 YPEL1 SH3RF1 THSD7B FOXO6 SRGAP3 RTL4 MEI4 MCHR1 SIPA1L3 WIPF3 LRRC73 EVC2 PSRC1 C2CD4B LRRC7 NPR3
SPEG ADGRG2 ONECUT2 USP46 AGFG2 LENEP ABHD17C NDST3 CPT1C DAGLA SLC9A4 ALOX12B PKP2 NOS1AP DCN NPDC1 CCDC88C ARPC5 STK26 JMJD7-PLA2G4B CELSR2 MICAL2 LRRN2 DTWD1 SLIT1
SYNGAP1 GSTM5 PPP1R14C HAS3 DPF1 JPH1 DAPK1 ITGBL1 SPINK8 CDC40 CRYM NBEA GPR151 BRD9 DOCK4 B3GAT1 NPBWR1 PCDH19 ARF1 NOS1 ARHGEF9 VEGFD IRAK1BP1 CYS1 ADAMTS7
CHRM5 DEPDC7 MYH7 KLHL22 MIMS2 PTPRU EPHA6 NEDD4L EFR3A GRIN2A TANC1 XKR4 MARCHF3 CHRD HS6ST3 AP1S1 TCEAL3 NAT14 ARF5 IGBP1C SOWAHA CACNA1E MATK OGFOD1 KRT1
YWHAZ RPS6KL1 EID1 DTNBP1 AP3B2 FKBP1C UNC79 ZNF831 CADM2 FTX FEM1A RBM43 ST7 NAPG MEGF9 GALNT16 HLA-DMA CDC25B TNFRSF25 DSCAML1 STIM2 ARL15 CACNG8 SEMA6B YDJC
TTC19 DIAPH3 ROCK2 PIANP C2CD2L NRIP1 MATN2 DYNLL1 GPD2 ZYG11B TRIO KCNG2 RXRG SEZ6L ELK1 DLGAP4 RAB3D PWWP2B BAG4 NTN3 OSBPL6 SSX2IP USP27X NSUN7 NPAS2
LORICRIN ST8SIA3 ARHGEF28 GSE1 GPR25 INSL5 GSTM1 AR KLK7 ACTR2 CSTF3 RNF150 LCT SINHCAF SSTR4 ZNF189 MAGEB16 PRKAB2 C1QTNF12 ZNF251 SLITRK3 ADRA1D DUSP4 CPNE6 FNDC4
TMEM200A RBFOX2 AFF3 PRICKLE2 ETV1 ORAI2 ZFP92 ARSJ LMO7 ASAP2 MIR22HG PRKAG2 MTUS2 IGBP1 GALNT17 FAT4 CAMTA2 SAMD5 RTF1 GPR161 FRAS1 TBATA ACTR3 LRFN2 EFCAB6
KCNA4 EPHB2 NOCT TRAIP TRANK1 RAMACL CCDC112 LZTS3 ARPC2 PNMA8A MAP4 CTNND2 CDK17 CAMSAP3 PLXNA1 FKBP1A APELA MC4R KCNB2 GREM1 NPHP4 CELF1 SUSD6 PLPP6 MIAT
NCKAP1 ACTL6B WASL SORL1 SPIN1 NLGN1 NAA38 POPDC1 SSTR3 CHST1 ZNF462 WFS1 FBN1 TMEM8B PRNP GALNT3 PCK2 RPUSD1 SYT17 ADD2 AGAP3 TNR RUNX1T1 RAMAC CCDC32
RAB3IP DOC2B TENM4 SNHG10 KCNQ3 ZSWIM5 SERPINA3 PPP4R4 IQCJ-SCHIP1 SLC26A4 CCDC177 LMO1 REM2 AMZ1 SERTM1 TACR3 TCEAL5 SLC4A7 GAPDH RGS11 KLHL3 RAP2B SH3BP5 MEGF11 UNC13B
DCBLD1 ABI1 DRD5 ANO5 KRT2 PXDN AHI1 ALOXE3 GRID1 TMEM74 CPSF2 CLCNKA NDST4 STXBP5 POU3F1 PIP4K2C MST1R SCHIP1 RIPOR1 GAL3ST3 ARK2C GRINA SUB1 POLE4 PRAG1
KBTBD11 KSR1 PFN2 DIO3 HTR4 IFNGR2 HUNK IDO2 THRB ZNF667 SLITRK5 AJM1 MSRA PTPRS DPYD FKBP5 ST7L GPR63 ZRANB3 PPFIA2 CLCNKB KLF16 COQ8A RBBP7 PYGO1
MAST3 CDS1 FGF10 MCUB PDE10A PALM3 PCDHB4 RAE1 B4GALNT1 WSCD2 ACOT4 DANCR RUNX2 LYPD1 HECTD2 JPH4 FAAH PIP5K1A KRT79 SEPTIN9 OTUB2 GABRA5 GNAQ CBFA2T3 CHD3
GABBR1 NCOA7 GPR39 LRRN4 ZSCAN18 SLC9A2 ADRA2C RASAL1 ROGDI CSMD1 ARHGAP39

Gene set: CA1 Pyramidal Neuron-Enriched Genes PMID25700174
Study: PMID:25700174
